Organism: Homo sapiens
Source: Enrichr library LINCS L1000 Chem Pert
Set type: genes differentially expressed after treatment with a drug or compound
Resource: https://clue.io/

Up-regulated or higher (112):
ALG12, PPARG, YJU2, CZIB, BCL6, HFE, DCAF10, HEMK1, CSHL1, ACP1, CREB1, UBQLN2, EMC7, GDI2, HOMER2, ENSA, ATXN10, AKR1B1, FOXRED2, CARMIL1, CEP76, ERLIN1, TAX1BP1, FTSJ1, INF2,
FRS3, EPN2, SLC25A13, CRISP1, JPT2, CYP2E1, LSM14A, HDAC6, PHKB, HLF, ITFG2, FBXL5, ST6GAL1, ADD3, KIF5C, ACTG1, NOTCH1, ANP32A, NAXD, DRD2, CASP1, CA4, ALG8, DYNC2LI1, FBXL12,
DDX31, CTBP2, ADCY2, DEFB1, TNPO2, TNFRSF9, CORT, PAX4, MNAT1, EOLA1, CDHR1, LMO4, RAP1GAP, ARID5A, EZH1, HCRTR2, NPM3, CREBL2, CRTAP, HSD17B11, SNCA, LOC145678, SLC5A6, ATP13A1, HAVCR1,
DNMT3L, MARS1, CCR9, GRID2, ATP6V1C1, BCR, CROCC, ADAM28, DTNA, PAIP1, ARHGEF3, CNTN1, COL8A2, CCL25, THAP11, NPC1, HTR2C, EDEM3, CDC20, CBLL1, COL4A3, POLE2, CDH3, DLEC1, ATP2C1,
NPM1, CRYGB, TPM1, COTL1, BAP1, FSCN1, C5, CPD, APOE, HBEGF, TRIM13, CYP3A43

Down-regulated or lower (182):
ACOT13 ACTA1 ACTB ACTR5 ADAM3A ADAM5 ADAMTS7 ADCY1 ADGRA2 ADGRE3 AHCYL2 ALAD ALOX5 AMBRA1 AMD1 AMH ANKRD12 ANKRD2 ANKRD36BP2 AP4S1 APAF1 APOA1 APPBP2 ARHGAP26 ARHGDIB
ARL1 ARMC8 ARMH3 ARSB ASB1 ASB8 ASNS ASTN1 ATF4 ATP5MJ ATP6V0A1 ATP6V1D ATP8B4 AURKA BABAM2 BACH1 BCAT1 BCL6 BTF3 BTN3A1 C7 CACNA1I CACNG1 CACNG2 CADM4
CALCRL CALR CALU CAPN1 CAPRIN2 CD164 CD47 CD84 CD86 CDC16 CDH18 CDHR5 CDKL5 CDS1 CENPA CES3 CETP CHERP CHRNA4 CLEC7A CLSTN1 CLTC CNOT4 COA1 COL16A1
COL4A6 COL5A1 COX5B CRYBB1 CSGALNACT2 CYP2C9 DAXX DBN1 DCAKD DDOST DEGS1 DLX4 DOT1L DRD1 DUSP3 DUSP7 DYNC1H1 EED EFHD1 EGFR EIF4EBP1 EIF5A ELMO1 ESRRA FASTKD5
FBXW4P1 FERMT2 FGF18 FGFR1 FLAD1 FOLH1 FRAT1 FRAT2 FUBP1 FXYD3 GABRG2 GFI1B GK GMIP GNB3 GPATCH3 GPLD1 GPRASP3 GPX7 GRK3 GRM1 GTF2A1 GTF2E2 GUCY1A2 H2AC6
H2AC8 H2AZ2 HAT1 HLA-DRA HPCA HROB HSPH1 IDH3G IGHM IKBKE IL1R1 IPO7 JMJD6 KIF14 KIFBP LAGE3 LAMA3 LSR MELK NALF2 NENF ODAD2 OR10J1 OXCT1 PAFAH1B3
PIP4K2B POP4 PSME2 PTPRC RAB31 RPL18 RPN1 SACK1E SATB1 SHC1 ST6GALNAC2 STAT5B TDRD3 TEAD3 TFDP1 TGFBR2 TIMM17B TOR1A TRAM2 UBE2A UBE2L6 WASF3 ZC2HC1C ZNF586 ZNF783
ZNF787 ZNF79 ZNHIT2 ZNHIT3 ZNHIT6 ZSCAN12 ZSCAN16

Set: CPC005 A549 24H-thapsigargin-10.0
